Set: A549 IOX2 10UM 24H
Species: Homo sapiens
Database: Enrichr library Sciplex Drug Perturbation Signatures 2025
Set type: genes differentially expressed after treatment with a drug or compound
Resource: https://jaspar.elixir.no/

Up-regulated or higher (499):
AACS, ABCB10, ABHD12, ABL1, ABLIM1, ABTB3, ACACA, ACBD6, ACLY, ACO1, ACTG1, ACTN1, ADAM10, ADGRG6, AFF1, AFF4, AGR2, AHNAK2, AKR1B10, AKR1C1, AKR1C2, AKR1C3, ALDH1A1, ALDH3A1, AMIGO2,
ANAPC1, ANKRD11, ANKRD17, ANKRD27, ANO6, ANP32A, ANXA2, ANXA4, AP3M1, APRT, ARHGAP18, ARHGAP24, ARHGEF3, ARPC5, ASCC1, ASPM, ASPSCR1, ASXL2, ATG7, ATL3, ATP1B1, ATP2A2, ATP2B1, ATP6V0E1, ATP9A,
ATRX, BAG4, BBX, BCAP31, BCAR3, BCCIP, BNIP3L, BPTF, BRCA1, BRF1, BSG, BTBD1, C1D, CALM1, CALM2, CALR, CAPZB, CCDC47, CCDC66, CCDC80, CCND1, CCNY, CCT3, CD46, CDK5RAP2,
CEACAM6, CEBPZ, CELSR1, CENPE, CEP85, CHAF1A, CHD4, CHD9, CHMP5, CHMP7, CIRSR, CLIC1, CLIC4, CLINT1, CLN6, CLPTM1, CLPX, CLU, CMIP, CMSS1, CNOT6, CNST, CNTN1, COPS3, CPEB4,
CPNE4, CPSF2, CRIM1, CSDE1, CST3, CTSD, CUEDC1, CUL2, CUL3, CUL5, CYP24A1, DAPK1, DDIT3, DDOST, DDTL, DECR1, DEPDC5, DFFA, DGAT1, DHX15, DHX36, DIAPH1, DKK1, DNA2, DNM2,
DSCAM, DSG2, DSPP, DTL, DYNC1LI1, E2F3, EBF1, EEA1, EEF1A1, EEF2, EHBP1, EIF3H, EIF4G1, EMC3, EMP3, ENO1, ERC1, ERC2, EXOC2, EXOC4, EYA3, FADS2, FAM107B, FAM13A, FAM168A,
FAM168B, FAT1, FBXO17, FBXO46, FGFR1, FKBP10, FLNB, FRAS1, FTH1, FTL, FUT8, GABRB3, GALNT10, GANAB, GAPDH, GCNT2, GFM1, GIGYF2, GIPC1, GLIS3, GLO1, GNB5, GNG12, GNPDA1, GOLGB1,
GOLM2, GPRIN3, GRAMD1B, GSTO1, GSTP1, GTF2H1, GTF2I, GTF2IRD1, GULP1, H1-3, H3-3B, HACD3, HERC2, HIGD2A, HIPK2, HMGCS1, HNRNPA2B1, HOMER2, HSP90AB1, HSP90B1, HSPA1A, HSPA4, HSPA9, HSPBP1, HSPH1,
HUWE1, IARS1, ID1, IGF2BP1, IGFBP3, IKBIP, IL6ST, ILF3, ING5, INVS, IPMK, IQGAP1, ITCH, ITFG2, ITGA2, ITGB1, ITGB5, ITM2B, ITSN2, JUP, KDELR1, KDM5A, KIF5B, KLHL12, KMT2B,
KMT2C, KMT2E, KPNA2, KPNA4, KPNA6, KRT7, KRT8, KRT81, KTN1, LAMA5, LAMP1, LAPTM4B, LARP1, LDHA, LGR4, LIN52, LIN9, LMAN2, LOC112694756, LONP2, LRCH3, LRP10, LRP1B, MAML3, MAP7,
MARCHF2, MARCHF6, MCM6, MEGF8, MEGF9, MEIS2, MESD, MGST1, MIS18BP1, MORC4, MPG, MPZ, MRPL12, MRTFA, MTUS1, MUSK, MYDGF, MYO10, MYO1E, N4BP2, NAB1, NAP1L1, NCAPD2, NCKAP1, NDUFB10,
NEB, NEDD4L, NEDD9, NEO1, NIPBL, NOLC1, NOP56, NPLOC4, NPM1, NQO1, NR3C1, NSF, NUCB1, NUCKS1, NUDC, NUDT9, NUP155, NUP160, OPA3, OPN3, OSBPL11, PA2G4, PABPC1, PARN, PATL1,
PBK, PBX1, PCMTD1, PDE10A, PDE3A, PDE7B, PDGFD, PDSS1, PDZD8, PER2, PFN1, PHF14, PHF20, PHGDH, PIKFYVE, PIR, PKM, PLEKHB2, PLEKHG2, PLPP3, PLXNB2, PNN, PNPT1, POLR1B, POLR2A,
POLR2I, POLR2L, POU2F1, PPM1G, PPP3CA, PPP4R3A, PRIM2, PRKCA, PRKCI, PRKD2, PRMT3, PROS1, PRRC2C, PSMB2, PSMB7, PSMD1, PSPH, PTBP2, PTP4A2, PTPRA, PUM1, PUM3, QARS1, QSER1, RAB10,
RAB3GAP2, RABEP1, RBBP4, RBBP7, RBBP8, RBMS1, RHOT1, RNASE3, RNASEK, RNF103-CHMP3, RNF213, RNF217, RNF43, ROBO1, RPF2, RPL15, RPL18, RPL19, RPL27A, RPL3, RPL31, RPL35, RPL39, RPLP0, RPLP1,
RPS15, RPS16, RPS2, RPS5, RPS6, RREB1, RSBN1L, RSRC1, S100A6, SANBR, SCAF11, SCARB2, SCD, SCFD2, SCN9A, SDC1, SDCCAG8, SDHA, SEC62, SEC63, SEL1L, SEMA4B, SENP6, SERF2, SERINC3,
SFXN4, SGO1, SGPP1, SIN3A, SLC12A2, SLC2A1, SLC2A3, SLC38A1, SLC41A2, SLC6A6, SLC7A11, SLCO3A1, SMC4, SMCHD1, SNAPC3, SNRPB, SOCS4, SPPL2A, SREK1IP1, SRRM2, STAG2, STAT1, STAT6, STAU1, STIP1,
STK4, STOM, STX8, SUPT16H, SYAP1, SYNE2, SYNGR2, TASOR2, TBC1D14, TBC1D16, TBC1D5, TESC, TFRC, TGOLN2, TJP3, TKT, TLE5, TLN1, TM4SF1, TM4SF20, TMBIM6, TMCO1, TMEM127, TMEM135, TNFRSF10A,
TNFRSF1A, TNFSF15, TOM1, TONSL, TPM3, TPM4, TSPAN3, TSPAN4, TSR1, TTLL10, TTYH3, UBA2, UBB, UBE2E3, UBE2M, UBL4A, UBOX5, UBR5, UNC93B1, UQCRQ, USF2, USP33, USP53, USP9X, VCP,
VIM, VPS72, VRK2, WASF2, WBP2, WDHD1, WWTR1, XPO1, XRCC4, YLPM1, YWHAB, ZBTB38, ZC3H13, ZFAND5, ZFP36L2, ZFP64, ZMPSTE24, ZNF207, ZNF235, ZNF281, ZNF592, ZNF652, ZNF680, ZNF787

Down-regulated or lower (499):
AAK1, AATF, ABCC1, ABCC2, ABCC3, ABCC4, ABHD3, ABL2, ABR, ABTB2, ACBD3, ADNP, AK1, AKAP12, AKAP13, AKR1B1, AKT3, ALS2, AMBRA1, ANAPC5, ANKAR, ANKRD44, ANP32B, ANTXR1, AP2B1,
APBB2, APP, APTX, AQR, ARFGEF1, ARFGEF2, ARHGAP12, ARHGAP26, ARHGEF28, ARID1B, ARID2, ARID4B, ARIH1, ARL15, ARMH3, ASAP1, ASH1L, ATE1, ATXN1, AUTS2, BAIAP2L1, BAZ2B, BCAS3, BCL2L13, BICD1,
BIRC6, BLTP2, BMP6, BMPR1A, BRAF, BRD4, CACNA1D, CACNA2D1, CADM1, CADM2, CALD1, CALU, CAMK1D, CCAR1, CCDC57, CCDC91, CCNC, CD44, CDC42BPA, CDK13, CDKL5, CDR2, CEP112, CEP170, CEP95,
CFLAR, CHCHD3, CHD7, CHPT1, CLIP1, CLMN, CNTNAP3, CNTNAP3B, COA1, COL5A2, COQ8B, CPLX2, CRK, CRTAP, CSPP1, CSTPP1, CTNNA1, CUX1, CYFIP1, CYRIB, CYSTM1, DCAF10, DCBLD2, DCDC2, DDX5,
DDX6, DENND1A, DENND5A, DENND5B, DHX32, DHX57, DIAPH2, DLG1, DLG5, DMXL2, DNAAF9, DNAJB14, DNAJC7, DNMBP, DOCK10, DOCK11, DOCK4, DOCK5, DOCK8, DST, DTNB, EFNA5, EGFR, EGLN1, EIF2AK2,
EIF3E, EIF4B, EIF4G2, EIF4G3, EIPR1, ELP4, EML4, EPB41, EPB41L1, EPB41L2, EPHX1, EPN2, EPS8, ERBIN, EREG, ERI3, ETV6, EVL, EXOC6B, FBXL17, FBXL5, FBXO42, FER, FGD6, FHIT,
FILIP1, FLNA, FLVCR1, FMNL2, FN1, FOXP1, FSD1L, GAB2, GCLC, GDNF, GFPT1, GLDC, GOLGA4, GOLM1, GPCPD1, GPRC5A, GRB2, GRID1, GSK3B, HDGF, HEATR5A, HECTD4, HERC4, HPCAL1, HSD17B11,
HSP90AA1, IGF1R, IGF2BP2, IGF2BP3, IGFBP4, ILRUN, INTS8, ITGB4, JAK1, JMJD1C, KANK1, KANSL1, KCMF1, KCTD20, KDELR2, KDSR, KHDC4, KIAA0319, KLF12, KYNU, LARGE1, LARS1, LETMD1, LHPP, LITAF,
LLGL2, LMNA, LOC102724023, LPGAT1, LRMDA, LSM12, LSM14A, LTBP1, LUC7L, MACROD2, MAP1B, MAP3K14, MAP4, MAPK8, MBNL1, MBTD1, MCTP1, MCU, MEAK7, MEIS3, METTL16, MGRN1, MICU2, MKLN1, MON2,
MORF4L1, MPHOSPH9, MPRIP, MRPS35, MSRA, MTERF4, MTFMT, MTHFD1L, MTREX, MUC5AC, MYADM, MYCBP2, MYLK, MYO1D, MYOF, N4BP2L2, NAMPT, NBAS, NBEA, NCOA2, NCOA6, NCOR1, NDUFAF2, NF1, NFAT5,
NFATC2IP, NFIA, NHSL1, NIN, NINL, NLN, NPAS2, NPTN, NR1D2, NRG1, NRIP1, NSD1, NT5C2, NTN4, NUDCD3, NUP98, NVL, OPHN1, PAAF1, PACS1, PALLD, PAPOLA, PAPPA, PARD3, PARD3B,
PARPBP, PAWR, PAXIP1, PCDH9, PCDHB16, PCED1B, PCM1, PCNX1, PCNX2, PDE4D, PDLIM5, PDXDC1, PHAX, PHKA2, PHKB, PHLDB2, PITPNA, PITPNC1, PKN2, PLCB1, PLCB4, PLCE1, PLD3, PLEKHA5, PLEKHA7,
PMEPA1, PMM2, POGZ, POLA1, PPARG, PPIB, PPP1R12A, PPP6R2, PPP6R3, PRDX5, PRKD3, PRKDC, PRKRIP1, PRRC2B, PRTG, PTBP3, PTK2, PTMA, PTPN11, PTPN12, PTPRG, PTPRJ, PTPRK, PTPRM, RAB5A,
RAB6A, RABGAP1L, RALGAPA1, RALGPS2, RAPH1, RARS1, RASA2, RASAL2, RBM39, RBM47, RBM6, RDH11, REL, RERE, REV3L, RGS17, RHOBTB1, RHOC, RHPN2, RIC8B, RICTOR, RIN2, RNF111, RNF19A, ROCK2,
RORA, RPN2, RPS14, RRAS2, RRBP1, RTN4, RUFY2, SCLT1, SEC23A, SEC23B, SEC23IP, SENP5, SEPTIN6, SEPTIN9, SERPINE1, SEZ6L2, SFTPA2, SFXN1, SH3D19, SH3PXD2A, SH3RF1, SHANK2, SHLD2, SIL1, SLC22A3,
SLC25A37, SLC25A43, SLC35F3, SLC38A2, SLC39A11, SLC4A7, SLC7A5, SLIT3, SMAD2, SMAD3, SMG6, SND1, SOCS5, SOS1, SPAG9, SPATA7, SPATS2, SPATS2L, SPG21, SPIRE1, SPRED1, SQSTM1, SRPK2, SRSF11, SRSF4,
SSH2, ST3GAL2, STIM1, STK24, STK39, STRN3, SULF2, SYNCRIP, SYT1, TACC2, TAF15, TALDO1, TANC2, TAOK1, TAOK3, TARBP1, TBC1D4, TBC1D8, TBCE, TBK1, TBL1X, TBL1XR1, TCF12, TCF7L2, TCP11L1,
TENT2, TGFBI, TGIF1, TGM2, THOC2, TLK1, TM9SF4, TMEM117, TMEM131, TMEM164, TMEM65, TMOD3, TMPRSS4, TMTC2, TNFRSF10B, TNFRSF21, TNPO1, TNRC6B, TNS3, TOGARAM1, TOM1L2, TOR1AIP2, TPM1, TPX2, TRA2A,
TRAF3, TRIO, TRNP1, TSEN2, TSPAN14, TTC28, TTC3, TUBGCP5, TULP4, TXNRD1, UBE2E2, UBE2G1, UBE2K, UBE3C, UBR4, UGDH, USP25, USP32, USP34, UTP20, UTRN, VCAN, VDAC2, VKORC1L1, VMP1,
VPS13C, VPS51, VPS53, VPS54, VRK3, WDFY3, WDR12, WDR59, WIPF1, WRN, WSB1, WWC1, WWOX, XIAP, XRN2, YWHAZ, ZBTB20, ZCCHC7, ZMAT4, ZMIZ1, ZMYM2, ZNF394, ZNF609, ZNRF1
